Organism: Homo sapiens
Source: Harmonizome dataset CMAP Signatures of Differentially Expressed Genes for Small Molecules
Set type: small molecule perturbation
Association: gene-small molecule associations by differential expression of gene following small molecule perturbation
Measurement: gene expression by microarray

Increased expression (99):
- PMCHL1 (pro-melanin concentrating hormone like 1 (pseudogene))
- GPATCH3 (G-patch domain containing 3)
- SLC25A21 (solute carrier family 25 member 21)
- PC (pyruvate carboxylase)
- RAB3A (RAB3A, member RAS oncogene family)
- RARA (retinoic acid receptor alpha)
- ZNF318 (zinc finger protein 318)
- PIGC (phosphatidylinositol glycan anchor biosynthesis class C)
- RAD54L2 (RAD54 like 2)
- JRK (Jrk helix-turn-helix protein)
- ASPHD1 (aspartate beta-hydroxylase domain containing 1)
- IRS2 (insulin receptor substrate 2)
- RNGTT (RNA guanylyltransferase and 5'-phosphatase)
- TP53I11 (tumor protein p53 inducible protein 11)
- CD44 (CD44 molecule (IN blood group))
- RALGDS (ral guanine nucleotide dissociation stimulator)
- EPHA2 (EPH receptor A2)
- AREG (amphiregulin)
- MAFF (MAF bZIP transcription factor F)
- CIDEB (cell death inducing DFFA like effector b)
- MTMR3 (myotubularin related protein 3)
- ZSCAN32 (zinc finger and SCAN domain containing 32)
- STK10 (serine/threonine kinase 10)
- JAK2 (Janus kinase 2)
- TMEM158 (transmembrane protein 158)
- ARHGDIA (Rho GDP dissociation inhibitor alpha)
- F3 (coagulation factor III, tissue factor)
- PPP5C (protein phosphatase 5 catalytic subunit)
- CSPP1 (centrosome and spindle pole associated protein 1)
- FGFR3 (fibroblast growth factor receptor 3)
- CLCN7 (Cl-/H+ antiporter 7)
- ABHD2 (abhydrolase domain containing 2, acylglycerol lipase)
- GP2 (glycoprotein 2)
- NALF1 (NALCN channel auxiliary factor 1)
- DNMBP (dynamin binding protein)
- SENP6 (SUMO specific peptidase 6)
- ADGRG1 (adhesion G protein-coupled receptor G1)
- SLC7A11 (solute carrier family 7 member 11)
- VEGFA (vascular endothelial growth factor A)
- WDR19 (WD repeat domain 19)
- EGR3 (early growth response 3)
- CIC (capicua transcriptional repressor)
- NR2F6 (nuclear receptor subfamily 2 group F member 6)
- SREBF2 (sterol regulatory element binding transcription factor 2)
- KLF3 (KLF transcription factor 3)
- S100A4 (S100 calcium binding protein A4)
- ADCY9 (adenylate cyclase 9)
- CASKIN2 (CASK interacting protein 2)
- PCDHB3 (protocadherin beta 3)
- VPS53 (VPS53 subunit of GARP complex)
- SMURF1 (SMAD specific E3 ubiquitin protein ligase 1)
- SHOX2 (SHOX homeobox 2)
- LMF1 (lipase maturation factor 1)
- MFAP2 (microfibril associated protein 2)
- LPCAT3 (lysophosphatidylcholine acyltransferase 3)
- WIPI2 (WD repeat domain, phosphoinositide interacting 2)
- IDH2 (isocitrate dehydrogenase (NADP(+)) 2)
- MPC1 (mitochondrial pyruvate carrier 1)
- PEX11A (peroxisomal biogenesis factor 11 alpha)
- MXD4 (MAX dimerization protein 4)
- USP2 (ubiquitin specific peptidase 2)
- FLOT1 (flotillin 1)
- DNMT3A (DNA methyltransferase 3 alpha)
- PDK2 (pyruvate dehydrogenase kinase 2)
- RFNG (RFNG O-fucosylpeptide 3-beta-N-acetylglucosaminyltransferase)
- CHMP6 (charged multivesicular body protein 6)
- UBQLN4 (ubiquilin 4)
- PSMD11 (proteasome 26S subunit, non-ATPase 11)
- ITPKB (inositol-trisphosphate 3-kinase B)
- NAA80 (N-alpha-acetyltransferase 80, NatH catalytic subunit)
- RTEL1 (regulator of telomere elongation helicase 1)
- SCN1B (sodium voltage-gated channel beta subunit 1)
- FKBP10 (FKBP prolyl isomerase 10)
- FZD7 (frizzled class receptor 7)
- BCKDHA (branched chain keto acid dehydrogenase E1 subunit alpha)
- STAT5B (signal transducer and activator of transcription 5B)
- JUND (JunD proto-oncogene, AP-1 transcription factor subunit)
- SLC29A1 (solute carrier family 29 member 1 (Augustine blood group))
- NCAPH2 (non-SMC condensin II complex subunit H2)
- KCNG1 (potassium voltage-gated channel modifier subfamily G member 1)
- RAB6A (RAB6A, member RAS oncogene family)
- ASPH (aspartate beta-hydroxylase)
- INSIG2 (insulin induced gene 2)
- KMT5A (lysine methyltransferase 5A)
- CD82 (CD82 molecule)
- LSS (lanosterol synthase)
- RPS28 (ribosomal protein S28)
- PODXL2 (podocalyxin like 2)
- LRP12 (LDL receptor related protein 12)
- DGAT1 (diacylglycerol O-acyltransferase 1)
- CHRNA6 (cholinergic receptor nicotinic alpha 6 subunit)
- NXT2 (nuclear transport factor 2 like export factor 2)
- DDX11 (DEAD/H-box helicase 11)
- SIK3 (SIK family kinase 3)
- TAOK1 (TAO kinase 1)
- ERI3 (ERI1 exoribonuclease family member 3)
- MYBL1 (MYB proto-oncogene like 1)
- CNNM2 (cyclin and CBS domain divalent metal cation transport mediator 2)
- SMG5 (SMG5 nonsense mediated mRNA decay factor)

Decreased expression (100):
- ABCC4 (ATP binding cassette subfamily C member 4 (PEL blood group))
- ABHD18 (abhydrolase domain containing 18)
- ADCY6 (adenylate cyclase 6)
- ADORA2B (adenosine A2b receptor)
- AKR1C3 (aldo-keto reductase family 1 member C3)
- AMIGO2 (adhesion molecule with Ig like domain 2)
- ANKFY1 (ankyrin repeat and FYVE domain containing 1)
- AP3M2 (adaptor related protein complex 3 subunit mu 2)
- ASAP1 (ArfGAP with SH3 domain, ankyrin repeat and PH domain 1)
- ASH2L (ASH2 like, histone lysine methyltransferase complex subunit)
- ATG9A (autophagy related 9A)
- BSCL2 (BSCL2 lipid droplet biogenesis associated, seipin)
- CCDC15 (coiled-coil domain containing 15)
- CCDC91 (coiled-coil domain containing 91)
- CHCHD7 (coiled-coil-helix-coiled-coil-helix domain containing 7)
- CORO2A (coronin 2A)
- CPTP (ceramide-1-phosphate transfer protein)
- CYB5R1 (cytochrome b5 reductase 1)
- CYP1A1 (cytochrome P450 family 1 subfamily A member 1)
- DDX6 (DEAD-box helicase 6)
- DENND1B (DENN domain containing 1B)
- DNAJC24 (DnaJ heat shock protein family (Hsp40) member C24)
- DNM1 (dynamin 1)
- DUSP22 (dual specificity phosphatase 22)
- ECHDC3 (enoyl-CoA hydratase domain containing 3)
- EFNA1 (ephrin A1)
- EFNB2 (ephrin B2)
- EIF4G3 (eukaryotic translation initiation factor 4 gamma 3)
- ESRP2 (epithelial splicing regulatory protein 2)
- FBRS (fibrosin)
- FHOD1 (formin homology 2 domain containing 1)
- FOXRED2 (FAD dependent oxidoreductase domain containing 2)
- GATAD2A (GATA zinc finger domain containing 2A)
- GHR (growth hormone receptor)
- GMIP (GEM interacting protein)
- H2AJ (H2A.J histone)
- HECTD3 (HECT domain E3 ubiquitin protein ligase 3)
- HIRA (histone cell cycle regulator)
- HIRIP3 (HIRA interacting protein 3)
- HOXA5 (homeobox A5)
- HOXC6 (homeobox C6)
- ID3 (inhibitor of DNA binding 3)
- IFI6 (interferon alpha inducible protein 6)
- IFT56 (intraflagellar transport 56)
- INPP5A (inositol polyphosphate-5-phosphatase A)
- IREB2 (iron responsive element binding protein 2)
- IRF9 (interferon regulatory factor 9)
- JADE3 (jade family PHD finger 3)
- KBTBD4 (kelch repeat and BTB domain containing 4)
- KIF1B (kinesin family member 1B)
- KIZ (kizuna centrosomal protein)
- L2HGDH (L-2-hydroxyglutarate dehydrogenase)
- LIN37 (lin-37 DREAM MuvB core complex component)
- LMNB1 (lamin B1)
- LOC100287590
- MAPKBP1 (mitogen-activated protein kinase binding protein 1)
- MBOAT2 (membrane bound glycerophospholipid O-acyltransferase 2)
- MKNK2 (MAPK interacting serine/threonine kinase 2)
- MLYCD (malonyl-CoA decarboxylase)
- MSX1 (msh homeobox 1)
- MXRA7 (matrix remodeling associated 7)
- NDUFAF7 (NADH:ubiquinone oxidoreductase complex assembly factor 7)
- OBI1 (ORC ubiquitin ligase 1)
- OSGEP (O-sialoglycoprotein endopeptidase)
- PGM1 (phosphoglucomutase 1)
- PIGZ (phosphatidylinositol glycan anchor biosynthesis class Z (Gwada blood group))
- PLPP2 (phospholipid phosphatase 2)
- PPL (periplakin)
- PRKRIP1 (PRKR interacting protein 1)
- PROS1 (protein S)
- PYGB (glycogen phosphorylase B)
- RANBP17 (RAN binding protein 17)
- RBM41 (RNA binding motif protein 41)
- REPS2 (RALBP1 associated Eps domain containing 2)
- RHOBTB1 (Rho related BTB domain containing 1)
- RIPK4 (receptor interacting serine/threonine kinase 4)
- RNASEL (ribonuclease L)
- SAV1 (salvador family WW domain containing protein 1)
- SLC2A10 (solute carrier family 2 member 10)
- SLC2A6 (solute carrier family 2 member 6)
- SLC66A2 (solute carrier family 66 member 2)
- SLC6A14 (solute carrier family 6 member 14)
- SMG9 (SMG9 nonsense mediated mRNA decay factor)
- SOAT1 (sterol O-acyltransferase 1)
- STBD1 (starch binding domain 1)
- SUPT3H (SPT3 homolog, SAGA and STAGA complex component)
- TAF13 (TATA-box binding protein associated factor 13)
- TCEAL1 (transcription elongation factor A like 1)
- TESK2 (testis associated actin remodelling kinase 2)
- TMC7 (transmembrane channel like 7)
- TMED1 (transmembrane p24 trafficking protein 1)
- TMOD3 (tropomodulin 3)
- TRMT2A (tRNA methyltransferase 2A)
- USP47 (ubiquitin specific peptidase 47)
- VPS11 (VPS11 core subunit of CORVET and HOPS complexes)
- WWC2 (WW and C2 domain containing 2)
- XRCC1 (X-ray repair cross complementing 1)
- ZNF226 (zinc finger protein 226)
- ZNF239 (zinc finger protein 239)
- ZNF571 (zinc finger protein 571)

Gene list: estradiol-5318
